Set: CPC006 HEC108 6H-mln2238-10.0
Species: Homo sapiens
Database: Enrichr library LINCS L1000 Chem Pert
Set type: genes differentially expressed after treatment with a drug or compound
Resource: https://clue.io/

Up-regulated or higher (66):
- ALDOB (aldolase, fructose-bisphosphate B)
- APOE (apolipoprotein E)
- ARID4A (AT-rich interaction domain 4A)
- ASRGL1 (asparaginase and isoaspartyl peptidase 1)
- ATP1B1 (ATPase Na+/K+ transporting subunit beta 1)
- ATP2C1 (ATPase secretory pathway Ca2+ transporting 1)
- ATP6V1E1 (ATPase H+ transporting V1 subunit E1)
- BBX (BBX high mobility group box domain containing)
- BMP7 (bone morphogenetic protein 7)
- BSPRY (B-box and SPRY domain containing)
- C11orf71 (chromosome 11 open reading frame 71)
- C5 (complement C5)
- CALU (calumenin)
- CAPZA2 (capping actin protein of muscle Z-line subunit alpha 2)
- CASKIN2 (CASK interacting protein 2)
- CCDC59 (coiled-coil domain containing 59)
- CCL25 (C-C motif chemokine ligand 25)
- CD84 (CD84 molecule)
- CDHR1 (cadherin related family member 1)
- CENPC (centromere protein C)
- CIZ1 (CDKN1A interacting zinc finger protein 1)
- CLN3 (CLN3 lysosomal/endosomal transmembrane protein, battenin)
- COPS8 (COP9 signalosome subunit 8)
- CRB1 (crumbs cell polarity complex component 1)
- CSGALNACT2 (chondroitin sulfate N-acetylgalactosaminyltransferase 2)
- CXXC1 (CXXC finger protein 1)
- DDX23 (DEAD-box helicase 23)
- DICER1 (dicer 1, ribonuclease III)
- DVL1 (dishevelled segment polarity protein 1)
- EML3 (EMAP like 3)
- EP300 (EP300 lysine acetyltransferase)
- ERLIN1 (ER lipid raft associated 1)
- GAPDH (glyceraldehyde-3-phosphate dehydrogenase)
- GNAQ (G protein subunit alpha q)
- GPC1 (glypican 1)
- GUF1 (GTP binding elongation factor GUF1)
- HNF4G (hepatocyte nuclear factor 4 gamma)
- HSD17B11 (hydroxysteroid 17-beta dehydrogenase 11)
- HSP90B1 (heat shock protein 90 beta family member 1)
- HSPH1 (heat shock protein family H (Hsp110) member 1)
- IL6ST (interleukin 6 cytokine family signal transducer)
- JPT2 (Jupiter microtubule associated homolog 2)
- KCNJ12 (potassium inwardly rectifying channel subfamily J member 12)
- MEAK7 (MTOR associated protein MEAK7)
- MNAT1 (MNAT1 component of CDK activating kinase)
- MVB12B (multivesicular body subunit 12B)
- NOX4 (NADPH oxidase 4)
- NREP (neuronal regeneration related protein)
- PMAIP1 (phorbol-12-myristate-13-acetate-induced protein 1)
- PRCP (prolylcarboxypeptidase)
- PTK2B (protein tyrosine kinase 2 beta)
- RAB11B (RAB11B, member RAS oncogene family)
- REG1CP (regenerating family member 1 gamma, pseudogene)
- RER1 (retention in endoplasmic reticulum sorting receptor 1)
- SLC5A6 (solute carrier family 5 member 6)
- SPEN (spen family transcriptional repressor)
- SQOR (sulfide quinone oxidoreductase)
- SYNGR3 (synaptogyrin 3)
- TADA3 (transcriptional adaptor 3)
- TCERG1 (transcription elongation regulator 1)
- TIMP2 (TIMP metallopeptidase inhibitor 2)
- UBE3B (ubiquitin protein ligase E3B)
- UBQLN2 (ubiquilin 2)
- VAPB (VAMP associated protein B and C)
- ZNF586 (zinc finger protein 586)
- ZWINT (ZW10 interacting kinetochore protein)

Down-regulated or lower (91):
- ACAA2 (acetyl-CoA acyltransferase 2)
- AFF1 (ALF transcription elongation factor 1)
- AGXT (alanine--glyoxylate aminotransferase)
- AIMP2 (aminoacyl tRNA synthetase complex interacting multifunctional protein 2)
- AKT1 (AKT serine/threonine kinase 1)
- ALB (albumin)
- ANK2 (ankyrin 2)
- AP3S2 (adaptor related protein complex 3 subunit sigma 2)
- APOBEC1 (apolipoprotein B mRNA editing enzyme catalytic subunit 1)
- ARHGDIB (Rho GDP dissociation inhibitor beta)
- ARL1 (ARF like GTPase 1)
- ART3 (ADP-ribosyltransferase 3 (inactive))
- ATP2B1 (ATPase plasma membrane Ca2+ transporting 1)
- ATP7A (ATPase copper transporting alpha)
- ATP9A (ATPase phospholipid transporting 9A)
- ATXN2L (ataxin 2 like)
- BBIP1 (BBSome interacting protein 1)
- BCAR3 (BCAR3 adaptor protein, NSP family member)
- BCLAF1 (BCL2 associated transcription factor 1)
- BLOC1S1 (biogenesis of lysosomal organelles complex 1 subunit 1)
- BPIFA1 (BPI fold containing family A member 1)
- C1orf21 (chromosome 1 open reading frame 21)
- C2CD2 (C2 calcium dependent domain containing 2)
- CA5BP1 (carbonic anhydrase 5B pseudogene 1)
- CADM4 (cell adhesion molecule 4)
- CCKBR (cholecystokinin B receptor)
- CCT8L2 (chaperonin containing TCP1 subunit 8 like 2)
- CD33 (CD33 molecule)
- CD86 (CD86 molecule)
- CDKN2A (cyclin dependent kinase inhibitor 2A)
- CDKN2D (cyclin dependent kinase inhibitor 2D)
- CGREF1 (cell growth regulator with EF-hand domain 1)
- CHIC2 (cysteine rich hydrophobic domain 2)
- CHN2 (chimerin 2)
- CLN3 (CLN3 lysosomal/endosomal transmembrane protein, battenin)
- CNTLN (centlein)
- COLGALT2 (collagen beta(1-O)galactosyltransferase 2)
- COPB2 (coat protein complex I subunit beta 2)
- CPSF7 (cleavage and polyadenylation specific factor 7)
- CRYZ (crystallin zeta)
- CYP2A7 (cytochrome P450 family 2 subfamily A member 7)
- DENR (density regulated re-initiation and release factor)
- DFFB (DNA fragmentation factor subunit beta)
- DNAH3 (dynein axonemal heavy chain 3)
- DOCK6 (dedicator of cytokinesis 6)
- DPM3 (dolichyl-phosphate mannosyltransferase subunit 3, regulatory)
- DPT (dermatopontin)
- DUSP1 (dual specificity phosphatase 1)
- DYNC1LI2 (dynein cytoplasmic 1 light intermediate chain 2)
- EGFR (epidermal growth factor receptor)
- FAM184A (family with sequence similarity 184 member A)
- FDFT1 (farnesyl-diphosphate farnesyltransferase 1)
- FGFR1 (fibroblast growth factor receptor 1)
- FH (fumarate hydratase)
- FRMD4A (FERM domain containing 4A)
- GATA3 (GATA binding protein 3)
- GNAO1 (G protein subunit alpha o1)
- GRB10 (growth factor receptor bound protein 10)
- HTR3A (5-hydroxytryptamine receptor 3A)
- IKBKB (inhibitor of nuclear factor kappa B kinase subunit beta)
- IL16 (interleukin 16)
- ITCH (itchy E3 ubiquitin protein ligase)
- JMJD6 (jumonji domain containing 6, arginine demethylase and lysine hydroxylase)
- KAZN (kazrin, periplakin interacting protein)
- KIFBP (kinesin family binding protein)
- KYAT3 (kynurenine aminotransferase 3)
- LHX2 (LIM homeobox 2)
- LINC00588 (long independently transcribed non-coding RNA 588)
- LRP3 (LDL receptor related protein 3)
- MAP1LC3B (microtubule associated protein 1 light chain 3 beta)
- MAPKAPK2 (MAPK activated protein kinase 2)
- MLN (motilin)
- MSH6 (mutS homolog 6)
- MYL9 (myosin light chain 9)
- NABP2 (nucleic acid binding protein 2)
- NPY (neuropeptide Y)
- NUS1P3 (NUS1 pseudogene 3)
- P4HA2 (prolyl 4-hydroxylase subunit alpha 2)
- PPP1R12B (protein phosphatase 1 regulatory subunit 12B)
- PTPRF (protein tyrosine phosphatase receptor type F)
- RABEPK (Rab9 effector protein with kelch motifs)
- RAC2 (Rac family small GTPase 2)
- RECK (reversion inducing cysteine rich protein with kazal motifs)
- TEAD3 (TEA domain transcription factor 3)
- TMED5 (transmembrane p24 trafficking protein 5)
- XK (X-linked Kx blood group antigen, Kell and VPS13A binding protein)
- ZC3H7B (zinc finger CCCH-type containing 7B)
- ZNF821 (zinc finger protein 821)
- ZNF83 (zinc finger protein 83)
- ZNF862 (zinc finger protein 862)
- ZNHIT2 (zinc finger HIT-type containing 2)
